CRCGN016_MCF10A.TP53.M_24H:E14
Homo sapiens, Harmonizome dataset Carcinogenome Chemical Perturbation Carcinogenicity Signatures

g-butyrolactone 32.98 um perturbation at 24 h in MCF10A.TP53.M (Carcinogenome)

Set type: small molecule perturbation
Association: gene-small molecule perturbation associations by differential expression of gene following small molecule perturbation
Measurement: gene expression by L1000 assay

Increased expression (196):
RAB11FIP2, E2F2, CXCR4, EMX2, SUV39H1, APBB2, AGL, KDM5D, WIF1, MSRA, SKA1, MLLT11, DDX3Y, CAMKMT, CST4, EIF1AY, PAPPA, METRN, EIF4EBP1, EP400, COMP, USP9Y, MNS1, MAN2B2, DDX54,
NLGN4Y, ATXN7L1, UTY, LOC124908558, ADRA2C, SIPA1L1, BBS7, MCPH1, FGGY, PHF14, CPAP, ABHD14A, ZNF266, ARHGAP11A, SNRNP35, MPHOSPH9, ABCA6, LOC124907090, GALK1, SGPP1, GTF2A1, PLSCR3, DZIP1, TTC28, MUC7,
UGT2B17, WDR4, MTA2, DDX51, NR3C1, GJA3, SPC25, RAPGEF1, ATF6B, ZMAT5, CCDC22, NMUR1, LCN1, ODF2, ZNF592, OCEL1, MATN4, MAP3K1, KCNQ4, FGF8, SLC6A11, DDHD2, GLP2R, SSX5, SPA17,
SLC16A8, PDE7B, EHMT1, TCP11L1, MXD1, SMARCE1, MTNR1B, MIS18A, NXPE3, SPATA31A3, HEYL, SULT1E1, KRT33A, STATH, SLC9A3, ACADS, IFT56, TBC1D19, NPY4R2, IL19, RNFT2, PADI4, CDHR5, TMA16, ARL6IP4,
POU3F3, NADSYN1, ANKRD1, PRDM4, RPGR, NUDT18, REM1, KBTBD4, ADAMTS1, HOXA11, KRT3, IL13, APBB1IP, PRAMEF12, AFF3, MYO19, BRINP3, HLA-DRB4, CDKN2D, GFI1, LIN7A, TWSG1, ARHGAP24, PAPSS1, LILRA1,
CBARP, ACBD4, CER1, RBL1, SYTL3, HNRNPUL2, ASPSCR1, NCOA6, TREH, RNASEL, REG1A, GPR68, ZNF428, CST2, CLCN2, TRPV4, PRH1, LIFR, HIC1, PRDM8, KCNE2, GMIP, DDX43, MLLT1, GSTM5,
MYH15, CIRBP, QSER1, SAMD14, CCL23, PTPRJ, RFX1, MAP4K2, BLK, IL12RB2, SNW1, SATB1, POU2F2, GABRA6, WRAP53, CCDC134, GPT, NFIX, TOMM34, DGKG, MMP27, VSTM4, EBF2, CDK5R2, TLR6,
DUS2, TNFRSF13B, NUDT19, MMP17, ZNF556, HLA-DOA, PFKFB4, KRT36, PARPBP, CAMKK2, BTN1A1, CSAG2, HAAO, CHRNB2, TNFRSF4, CHRND, RSRC2, EDN2, ASIC4, RBMS3, TBC1D1

Decreased expression (49):
HMG20B, FIS1, DNAJA3, BAG3, SGK1, TOPBP1, GHITM, PAM16, IPO13, UQCR11, SORBS3, S100A8, UBA2, GDF15, UNC50, ATP6V1F, ABHD17A, TUBA4A, ITGAE, PCID2, KDM3A, C1QBP, POP7, DSG2, YARS2,
AVPI1, ITPKB, GLRX2, BFAR, NELFCD, MAGT1, WASHC5, FXYD3, PCNA, TRIB3, ISOC1, DHRS7, ZDHHC6, H2AC25, PRSS8, TEX10, MAIP1, SLC7A5, CD53, MPHOSPH8, PHLDA2, CDC34, PILRB, RNF130
